# CPC009 PC3 6H-BRD-K74447990-10.0

Organism: Homo sapiens
Source: Enrichr library LINCS L1000 Chem Pert
Set type: genes differentially expressed after treatment with a drug or compound
Resource: https://clue.io/

Up-regulated or higher (4):
- ATXN1 (ataxin 1)
- CD33 (CD33 molecule)
- ATXN7L1 (ataxin 7 like 1)
- AURKA (aurora kinase A)

Down-regulated or lower (2):
IL17RC KRT5
